Set: AE-39-DG66_0.01uM
Species: Homo sapiens
Database: Harmonizome dataset NIBR DRUG-seq U2OS MoA Box Gene Expression Profiles
Description: Dose=0.01uM, (E)-3-[4-[[2-(5-fluoro-1H-indol-3-yl)ethylamino]methyl]phenyl]-N-hydroxyprop-2-enamide, Histone Deacetylase (HDAC) Inhibitors targeting HDAC9, HDAC5, HDAC7, HDAC8, HDAC11, HDAC10 (Novartis, 11035592)
Link: https://pubchem.ncbi.nlm.nih.gov/compound/11035592
Set type: drug perturbation
Association: gene-drug perturbation associations by differential expression of gene following drug perturbation
Measurement: gene expression by RNA-seq

Increased expression (83):
- NONO (non-POU domain containing octamer binding)
- ATOX1 (antioxidant 1 copper chaperone)
- TIMP1 (TIMP metallopeptidase inhibitor 1)
- MT2A (metallothionein 2A)
- ZNHIT1 (zinc finger HIT-type containing 1)
- RPL8 (ribosomal protein L8)
- RPL27A (ribosomal protein L27a)
- RPL18 (ribosomal protein L18)
- RNASEK (ribonuclease K)
- SF3B5 (splicing factor 3b subunit 5)
- SYTL3 (synaptotagmin like 3)
- EIF3H (eukaryotic translation initiation factor 3 subunit H)
- BLVRB (biliverdin reductase B)
- DHRS2 (dehydrogenase/reductase 2)
- MFGE8 (milk fat globule EGF and factor V/VIII domain containing)
- DHPS (deoxyhypusine synthase)
- POLR2L (RNA polymerase II, I and III subunit L)
- MRPL41 (mitochondrial ribosomal protein L41)
- ELOB (elongin B)
- CDC20 (cell division cycle 20)
- RPL5 (ribosomal protein L5)
- ETHE1 (ETHE1 persulfide dioxygenase)
- DAD1 (defender against cell death 1)
- RABAC1 (Rab acceptor 1)
- TGFBI (transforming growth factor beta induced)
- RPA3 (replication protein A3)
- GSN (gelsolin)
- LGALS1 (galectin 1)
- RPS18 (ribosomal protein S18)
- ATP5MC3 (ATP synthase membrane subunit c locus 3)
- C19orf81 (chromosome 19 open reading frame 81)
- RPS28 (ribosomal protein S28)
- RPS5 (ribosomal protein S5)
- IMPDH2 (inosine monophosphate dehydrogenase 2)
- IL18 (interleukin 18)
- BABAM2 (BRISC and BRCA1 A complex member 2)
- ABHD14B (abhydrolase domain containing 14B)
- NUDT22 (nudix hydrolase 22)
- FES (FES proto-oncogene, tyrosine kinase)
- ATP6V0B (ATPase H+ transporting V0 subunit b)
- PIKFYVE (phosphoinositide kinase, FYVE-type zinc finger containing)
- CCDC85B (coiled-coil domain containing 85B)
- CLTB (clathrin light chain B)
- MT1X (metallothionein 1X)
- KRT34 (keratin 34)
- SNRPD2 (small nuclear ribonucleoprotein D2 polypeptide)
- SNAPC1 (small nuclear RNA activating complex polypeptide 1)
- SF3B6 (splicing factor 3b subunit 6)
- RPL11 (ribosomal protein L11)
- COX5B (cytochrome c oxidase subunit 5B)
- NDUFAB1 (NADH:ubiquinone oxidoreductase subunit AB1)
- MYL6 (myosin light chain 6)
- CKB (creatine kinase B)
- RPL27 (ribosomal protein L27)
- PCSK1N (proprotein convertase subtilisin/kexin type 1 inhibitor)
- APEH (acylaminoacyl-peptide hydrolase)
- NOP10 (NOP10 ribonucleoprotein)
- TMEM205 (transmembrane protein 205)
- BOLA2B (bolA family member 2B)
- NAA38 (N-alpha-acetyltransferase 38, NatC auxiliary subunit)
- RPS21 (ribosomal protein S21)
- MT1E (metallothionein 1E)
- ITM2C (integral membrane protein 2C)
- TUBA4A (tubulin alpha 4a)
- TSTD1 (thiosulfate sulfurtransferase like domain containing 1)
- APRT (adenine phosphoribosyltransferase)
- PRDX5 (peroxiredoxin 5)
- TUFM (Tu translation elongation factor, mitochondrial)
- PLIN3 (perilipin 3)
- CYSTM1 (cysteine rich transmembrane module containing 1)
- STX10 (syntaxin 10)
- SDF2L1 (stromal cell derived factor 2 like 1)
- PTH2 (parathyroid hormone 2)
- MPG (N-methylpurine DNA glycosylase)
- GUK1 (guanylate kinase 1)
- MGST3 (microsomal glutathione S-transferase 3)
- VGF (VGF nerve growth factor inducible)
- SSR4 (signal sequence receptor subunit 4)
- RPLP2 (ribosomal protein lateral stalk subunit P2)
- SCAND1 (SCAN domain containing 1)
- WDR54 (WD repeat domain 54)
- RPS15 (ribosomal protein S15)
- METRN (meteorin, glial cell differentiation regulator)

Decreased expression (77):
SERPINH1, KRT75, FSTL1, ACKR3, GPC1, PMF1-BGLAP, ADI1, WNT11, SUMO2, BID, HDGF, NEK6, SMIM29, TNNT2, UNC13D, SMARCB1, AP1M2, CXCL14, GLS2, TYMS, ANXA8L1, LTBP3, KLK6, QSOX2, ANAPC16,
PCBD1, ENC1, TARBP2, FUCA2, CTSC, MARCKSL1, KEAP1, COL1A1, SSRP1, RARRES2, MMP2, CCDC80, LAMA5, ARHGAP29, DTYMK, UBAC1, ZNF592, NECTIN4, EVA1A, TPM1, TNS3, PDLIM1, VPS35L, PARVA, RAMP2,
NUPR1, ZNF428, ARL2BP, TUBB6, C11orf96, YBX1, PSPH, CAPN2, CENPV, ILF3, GSTZ1, ADORA1, HERC2, COL16A1, SQSTM1, EPB41L3, HNRNPC, ARL4C, FHL2, ADGRG1, WNT5B, DNAJB1, KIF13A, UBE2L3, PLK1,
C1orf216, PPIL3
